# CPC006 MCF7 6H-hli 373-10.0

Organism: Homo sapiens
Source: Enrichr library LINCS L1000 Chem Pert
Set type: genes differentially expressed after treatment with a drug or compound
Resource: https://clue.io/

Up-regulated or higher (28):
AKR1B1, APOE, ARL4A, B3GNT1, BAG4, CASKIN2, CYP1A2, ELAVL2, ENC1, GDF10, GNL3L, GP2, HNRNPAB, HNRNPDL, KRT10, LIMCH1, LOXL1, MAU2, NOSIP, NR1H2, NRL, NUP188, SH3BP5, STXBP1, TAFAZZIN,
TANK, TNFAIP8, UBQLN2

Down-regulated or lower (32):
- ABAT (4-aminobutyrate aminotransferase)
- ACOX1 (acyl-CoA oxidase 1)
- APBA1 (amyloid beta precursor protein binding family A member 1)
- APOOL (apolipoprotein O like)
- ATP2A3 (ATPase sarcoplasmic/endoplasmic reticulum Ca2+ transporting 3)
- C5 (complement C5)
- CASP1 (caspase 1)
- CDC14B (cell division cycle 14B)
- CLEC4M (C-type lectin domain family 4 member M)
- CNGB1 (cyclic nucleotide gated channel subunit beta 1)
- CRYBB1 (crystallin beta B1)
- CYP3A43 (cytochrome P450 family 3 subfamily A member 43)
- DCAF6 (DDB1 and CUL4 associated factor 6)
- DPT (dermatopontin)
- EHD1 (EH domain containing 1)
- EPB41L1 (erythrocyte membrane protein band 4.1 like 1)
- ETF1 (eukaryotic translation termination factor 1)
- HOXA10 (homeobox A10)
- IGHM (immunoglobulin heavy constant mu)
- IL13RA1 (interleukin 13 receptor subunit alpha 1)
- IPO13 (importin 13)
- JPT2 (Jupiter microtubule associated homolog 2)
- MTCL1 (microtubule crosslinking factor 1)
- NALF2 (NALCN channel auxiliary factor 2)
- NPRL3 (NPR3 like, GATOR1 complex subunit)
- NQO2 (N-ribosyldihydronicotinamide:quinone dehydrogenase 2)
- SMNDC1 (survival motor neuron domain containing 1)
- TGFB2 (transforming growth factor beta 2)
- ZNF512B (zinc finger protein 512B)
- ZNF783 (zinc finger protein 783)
- ZNHIT2 (zinc finger HIT-type containing 2)
- ZNHIT6 (zinc finger HIT-type containing 6)
